PRKCQ
Homo sapiens, Enrichr library LINCS L1000 CRISPR KO Consensus Sigs

Set type: genes differentially expressed after knockdown, knockout, mutation or overexpression of the named gene
Resource: https://maayanlab.cloud/sigcom-lincs/#/Download

Up-regulated or higher (242):
ATP9A, STXBP2, BST2, ALDH5A1, SLC1A1, SLC26A2, CHST12, ID3, GJA1, TAGLN, SLC2A5, ADCY9, BEX4, CFTR, MAP2K6, GSTA1, NEFH, PCK1, AVIL, TPM2, ECHDC2, USP7, CDH2, IFI44L, THBS1,
PLCXD1, ADAMDEC1, UBE4A, GNPTAB, NPIPB3, MPDZ, ERBB2, OLFM4, LMCD1, ZNF331, MECOM, EXT1, NDUFC1, HECTD4, CFB, FCN1, ABCC1, CPE, TMT1A, SCRG1, HSPA1A, PTGIS, DMXL1, CYP3A5, BAMBI,
PLCB4, PDE8B, AUTS2, RGCC, SLC7A6, AGR2, PLP1, CSAD, UBL3, FGFR2, FBXL14, HEXB, IFITM1, CYP1B1, LMO3, PIEZO1, NR3C1, PLAGL2, TARBP1, PHLPP2, GSE1, MEIS1, SEMA3C, ID2, UQCRH,
PPA1, MSL1, CLNS1A, NUDT4, DDX42, CEMIP, CP, VAV3, NUP107, LAPTM4B, LRP4, DRAM1, CRP, SLC4A4, BAG3, HMBOX1, EMP2, NNMT, RAB5IF, COLEC11, BASP1, CROT, LOX, EXPH5, ANPEP,
ZNF721, CPSF1, LUM, TM9SF4, MAPKAPK2, HILPDA, CCNF, BDH2, TF, RCAN2, CHPT1, MPPED2, C7, EIF2S2, CLU, CEACAM6, DMTF1, PLOD2, NUDT9, SEPHS2, VPS51, FHL1, TDO2, ATP1A1, ETFB,
CD320, GOLGA8A, NUPR1, SULT1A1, AQP3, PDGFRA, PLA2G2A, TSEN2, KMT2A, NDUFAB1, NXPE4, SORL1, SERINC5, RGS13, MATN2, TKT, STMN2, ENPP2, CRIP1, KLF9, ATP5MG, PYCARD, PENK, CHI3L1, PDZD8,
CLIC3, PLXNC1, LGALS3BP, HERC2, STOM, CXADR, RPA3, FOXF1, FABP1, CCNG1, SEMA6A, SLC26A3, ALDH2, HMGCS1, EFEMP1, GPD1L, ABCC5, BCL11A, KRT7, SMAD7, SYT1, TIMP1, PPM1H, CTSB, DNM1L,
SLC5A6, SERPINF1, PLCL1, INSR, PCSK6, TFRC, HUWE1, MPZL2, XK, ITGBL1, COL11A1, PRB4, MAGOH, FZD5, LTBP2, ACOX2, CAP2, PRSS12, CLGN, PRKAR2B, ARCN1, CCN2, SMAD3, CYBRD1, PIGF,
STON1, ESPL1, NCAPD3, HOXB2, RPN2, SSBP2, SC5D, CRISP3, SLC37A4, MFAP5, PPL, SMAD6, LDLRAD4, PRSS8, PRR11, ETS2, ORM1, LXN, TPST2, GAPDH, BCAT1, PRP4K, ACTA2, IRX5, POLR3E,
ATP8A1, NPY, TSPYL5, NDUFB1, LEMD3, ADA, CLCA4, S100A9, RPL10, PRB1, MMP9, PLS1, NSG1, ATP2A2, SLC14A1, COG7, SNED1

Down-regulated or lower (244):
A2M, ABCG1, ABHD4, ADAM9, ADGRF5, ADGRG6, AKAP12, AKR7A3, ALDH1A2, ALOX5, AMIGO2, ANXA9, APOBEC3B, ARHGAP29, ARHGDIB, ARHGEF40, ATF3, BHLHE41, BIK, BIN1, BIRC3, BLVRB, BMP2, BMP6, CAPN6,
CARD10, CAV1, CAV2, CCL2, CCN3, CD36, CD44, CD9, CDCA4, CDKN1C, CERK, CHERP, CHRNA1, CLC, CLDN5, CNDP2, COL1A2, COL4A2, COL6A2, COLEC12, CORO1A, COTL1, CPA3, CREM, CSF2RB,
CSRP1, CTNNBIP1, CTSS, CX3CL1, CXCL1, CXCL2, CXCL3, CXCL5, CXCL8, CXCR4, DCHS1, DCLK1, DDX10, DEGS1, DHDDS, DIRAS3, DLK1, DNAJC12, DNAJC15, EVA1B, FABP4, FABP5, FABP7, FAM3C, FARP1,
FCGR2B, FSCN1, FST, FXYD1, G0S2, GALC, GALNT1, GATA3, GATA6, GDF15, GNG11, GNG12, GPC3, GPR153, GPX3, GRK5, GSTM3, GSTT1, GUCY1A1, HACD3, HBB, HHEX, HIP1R, HLA-C, HLA-DMB,
HLA-DPB1, HLA-DQA1, HMG20B, HOMER3, ICAM2, IGF1R, IGF2BP3, IL1RN, IL2RB, IL32, IL33R, IL7R, ITGA3, ITGA6, JAG1, JUP, KCNJ16, KDM3A, KLF11, KLHL21, KLK10, KRT14, KRT18, KRT19, KRT6A,
KRT6B, LAMC2, LBH, LIF, LPL, LRRC17, LYN, LYZ, MAP4K4, MARCKS, MARCKSL1, MCAM, MCOLN1, MDK, MFHAS1, MFSD12, MGLL, MICU2, MMP1, MS4A1, MSN, MT1F, MT1H, MT1HL1, MT1X,
MYL4, NAV3, NBL1, NCAM1, NENF, NES, NFE2L3, NMU, NPRL2, NRCAM, NTRK2, P2RX5, PALM, PAPSS2, PCDHB13, PCNA, PDE2A, PDGFC, PDK1, PFKL, PHLDA1, PKP1, PLS3, PTBP1, PTHLH,
PTPRN2, QPCT, RAB32, RAMP1, RASA4, RBP1, RFC2, RFC5, RGS10, RGS12, RHOB, RHOC, RIT1, RNASE1, RNASET2, RNF128, RORA, RPS4Y1, RTN1, S100A11, S100A2, SAT1, SDC4, SEC14L2, SERPINB2,
SLC24A3, SLC39A6, SPON2, SPRR1B, SRP54, SRPX, STK17A, TAX1BP3, TBC1D9, TBCB, TCN1, TEX10, TFF3, TFPI, TFPI2, TGFA, TINAGL1, TLE4, TM4SF1, TM6SF1, TMEM176A, TMEM176B, TNXB, TOB1, TPK1,
TPSAB1, TPSB2, TRH, TRIB2, TRIO, TUBB2A, TUBB2B, TUBB6, TXNIP, UFM1, UGCG, VCAM1, VPS4B, VTCN1, VWF, WT1, WWTR1, ZBTB18, ZFP36L1
